Organism: Homo sapiens
Source: Enrichr library LINCS L1000 Chem Pert Consensus Sigs
Set type: genes differentially expressed after treatment with a drug or compound
Resource: https://maayanlab.cloud/sigcom-lincs/#/Download

Up-regulated or higher (247):
AKR1B10, KANK2, LEPR, PPP1CB, SPARC, EHF, AKR7A2, DUSP10, SULF1, MARCO, GABRP, KLK5, DSTN, PRDX1, PCNA, CDC42, ARPC5, ASCL1, SLC1A3, TACSTD2, DCUN1D4, CRABP2, KLF6, VTCN1, PRUNE2,
CLDN7, KYNU, FBXW2, HEBP2, SCGB1A1, C1RL, ADAM10, FOXC1, SLC1A1, DPYSL3, CLDN4, GOLGA8A, PPP1CA, PDLIM3, PLEKHF2, KRT15, SPATA6, FBXO11, MUC16, TFRC, MEIS1, CASP2, AHNAK, RNF139, TM4SF1,
CMTM6, GPNMB, CAPZB, CP, DCN, LTF, SMAD1, PCLAF, LAPTM4B, KRT19, CDC25B, LRBA, TMSB15A, CTSH, SSR3, TLR4, MGP, HACD1, POU2AF1, ALDH1A3, TUBA1A, AQP4, SPTSSA, RPS5, TMEM230,
TUFT1, MLF1, MRPS16, MMP11, RBBP4, IGFBP2, IL6R, SLPI, THBS2, PANK3, SELENOP, ACOX2, SLC25A14, BEX3, SPAG6, PDLIM2, MBP, RECK, EVL, IER2, GNPTAB, IDI1, TMOD3, VGLL3, SOBP,
CLU, HLA-B, AICDA, ALDH3A2, DCAF16, IL13RA2, PROM1, GINS1, UBE2E1, TMEM243, ADA, PLCB1, PTN, MAP7, DEPP1, CNR1, ADAMTS1, MSRB2, EFNA5, EPHA3, PDP1, GTF2I, RBM3, TPM4, LAT2,
DICER1, BBOX1, VCL, S100A7, AZGP1, APOC1, PSIP1, C1S, KCTD12, NREP, SPAG4, IRX5, ARPC1B, RAB5IF, LAMA4, FZD1, CHIC2, DPYSL2, LDLR, MEIS2, SERPINA3, LAPTM5, FOLR1, CADM4, CD164,
INAVA, RIPK4, AMIGO2, TOX, SCAMP1, AR, TMEM45A, SNTB1, SORBS2, TNFSF10, LUM, CCDC81, ABHD11, HIPK3, TIMP3, SQLE, S100A8, CCDC6, KRT7, METRN, HMGCS1, ROPN1B, EMP1, ELF3, APOE,
LIMCH1, OSR2, DHCR7, LTA4H, MAB21L1, ABLIM1, PNMA2, DIPK1A, IFITM3, TRAM1, TRPS1, INSIG1, MGST2, ATP5F1E, RPS4Y1, TCL1A, FADS1, PRKD3, ATP6V0E2, ASPH, ERMP1, CYB5R2, SPINK2, PLAT, MFAP5,
PMP22, APBB2, MRPL12, TRMT2B, ATP2B4, CYB5A, SELENOT, TAF9B, GAS1, MTCL1, AHNAK2, RIPOR2, NDRG4, AK4, SLC27A5, PUF60, EYA2, JUND, FAP, GNAS, IFITM2, FABP7, FADS2, CD59, TRIM16,
NEK7, MSMO1, SCD, PRPF4, SREBF1, ASRGL1, NME5, PLTP, YWHAB, CDKAL1, SOX11, PEG10, TFAP2C, SCGB2A1, SSBP2, BTBD3, RHOA, GNG10, EFNB2, LMCD1, ADGRG6, MDM4

Down-regulated or lower (244):
ACSM3, ACTA1, ADIRF, ADM, ADO, AGR2, ALAS2, ANK2, AOC1, APOBEC3G, ARNT2, ARPP19, ATP10B, BAZ2A, BCL2A1, BCL2L14, BIRC3, CA2, CAB39, CCDC86, CCL20, CCL4, CCNB1, CCND1, CCND2,
CCR7, CD320, CD36, CD40, CD55, CD8A, CD93, CD96, CDC20, CDH17, CEACAM1, CEACAM5, CEACAM7, CFD, CFTR, CHMP4A, CLC, CLCA1, CLEC5A, CLIC3, COL14A1, COL15A1, CPA3, CREB3L2, CST7,
CXCL1, CXCL11, CXCL13, CXCL14, CXCL2, CXCL3, CXCL5, CXCL8, DDIT3, DDX10, DEFA4, DNAJB6, DPP4, DUOX2, DUSP6, ECI2, EFHD2, EGR3, ENO3, ENOPH1, ENPP4, ENTPD1, EPHB2, ETV5, EXOC7,
FABP1, FAS, FERMT1, FGFR3, FKBP4, FOSL1, FSCN1, FZD5, G0S2, GAL, GALNT12, GATA2, GCA, GDF15, GNAI1, GNE, GNLY, GPA33, GPR171, GPX2, GREM1, GZMB, GZMH, HAT1, HBB,
HBD, HEPH, HK2, HMG20B, HMGCS2, HOXB2, HOXB5, HOXB6, HOXB7, HOXC6, HSD11B2, HSPH1, ICAM1, IDO1, IFIH1, IGFBP5, IKZF1, IL2RB, IL7R, INHBB, ITGA6, ITK, JMJD6, KLRB1, KRT20,
L1TD1, LEFTY1, LGALS4, LIF, LRP4, MMP1, MMP10, MMP12, MMP19, MMP3, MRPS2, MT1E, MT1F, MT1G, MT1H, MT1HL1, MT1X, MUC2, MX1, MYRF, NAV2, NDUFAF4, NECTIN3, NELL2, NEMP1,
NFE2L3, NFKB2, NGRN, NOP2, NPTX2, NR4A3, NTRK2, NTS, OASL, OLFM1, OLFM4, PAK1, PAN2, PARM1, PDE2A, PDGFC, PF4, PFDN2, PFKL, PHLDA1, PI3, PKP1, PLA1A, PLIN2, PLVAP,
PPARG, PPBP, PPIF, PPOX, PPP1R13B, PRDX2, PRKCH, PTGER3, PTPN4, PTPRN2, RALB, REG1A, RELB, RGS2, RNF128, S100A12, S100P, SAP130, SCO2, SEC14L1, SEC62, SERPINA1, SERPINE2, SIRT3, SLAMF7,
SLC26A3, SLC30A1, SLC35F2, SLC38A1, SLC6A8, SLC7A5, SLC7A8, SLCO4A1, SMTN, SOCS1, SORD, SPINK5, SRC, STAR, STC1, STC2, SULT1C2, SUPV3L1, SUV39H1, TBX3, TCF21, TCP1, TFF1, TFF3, TGFB1,
TGFBI, TIMM9, TIMP1, TMPRSS4, TNFAIP6, TPBG, TPSAB1, TPSB2, TRH, TSPAN7, TSPAN8, TWIST1, UPP1, USP7, VEGFA, VWF, WNT5A, XCL1, ZRSR2

Gene list: BMS-599626
